Organism: Rattus norvegicus
Source: Enrichr library DrugMatrix
Set type: genes differentially expressed in rat or human cells and tissues after a compound
Resource: https://ntp.niehs.nih.gov/drugmatrix/

Up-regulated or higher (262):
Abi3bp, Abra, Abtb2, Acaa2, Acads, Ackr3, Actn2, Adamts1, Adprhl1, Afg3l2, Ak3, Akr1b1, Akt2, Alas1, Anapc5, Ankrd10, Ankrd13c, Anxa1, Apoe, Araf, Arf5, Atf3, Atp2b1, Atp6v1f, Baz1b,
Bckdhb, Bola1, Brd2, Btg2, Bzw2, C19h1orf198, Calm2, Camk1, Casq2, Ccdc141, Ccdc47, Ccl5, Ccn2, Ccng1, Cd36, Cd63, Cdkn1a, Cebpd, Cfl1, Chrac1, Cidea, Ckm, Clk3, Cmc1, Col4a1,
Coq3, Cox5a, Cox8b, Crem, Cs, Csrp1, Csrp3, Ctsd, Dab2ip, Dcn, Dennd5a, Depp1, Dot1l, Dsp, Dusp11, Dusp2, Dynll1, Dyrk2, Egr1, Eif3h, Enc1, Esam, Exosc4, Fam111a, Fgf9,
Fkbp1a, Flna, Fmc1, Fos, Fth1, G0s2, Gadd45a, Gclm, Gfpt2, Gga3, Gpha2, Gpx3, Grpel1, Gsta2, Gstp1, Hadhb, Hand1, Herpud1, Hfe, Hipk1, Hoxa1, Hprt1, Hspa8, Hspb7, Hspb8,
Hspe1, Htra3, Idh3g, Ifngr1, Ifrd1, Igfbp5, Il2rb, Ilk, Inha, Junb, Kcna2, Kcnt1, Kdelr1, Kdelr2, Khdc4, Klc1, Lage3, Lamb2, Lamp1, Ldha, Ldhal1, Ldhb, Lmcd1, LOC100910973, LOC685548,
Lyve1, Map1a, Map3k12, Mavs, Mdh2, Me3, Mfn2, Mgat1, Mgp, Mif, Mlycd, Mpst, Mrpl17, Mtarc2, Mtus1, Muc17, Mxd4, Myh9, Myo9a, Ndel1, Ndrg4, Ndufa3, Ndufa5, Ndufb10, Ndufb8,
Ndufs6, Nedd8, Nek7, Nnt, Nop53, Npm1, Obscn, Olr1, Orai1, Pabir1, Pdia3, Pdk2, Pdk4, Pdlim1, Pdlim3, Pecam1, Penk, Per1, Perp, Pfkm, Pgap6, Phlda1, Pnpla2, Pnrc2, Poglut3,
Polr2f, Ppif, Ppp1cc, Ppp2r1b, Ppp2r5c, Prdx1, Prdx2, Proc, Prph2, Prpsap2, Psma1, Psma4, Psma6, Ptcd3, Rack1, Raly, Rcan2, Retsat, RGD1564906, Rhoa, Rhoc, Rmi1, Rnasek, Rnf10, Rnf7,
Rpl23, Rpl6, Rps10, Rps19, Rps6, Rrad, Rrp7a, S100b, Scn1b, Scn7a, Sec11a, Selenof, Selenow, Serbp1, Sh2d3c, Sik1, Slain2, Slc25a3, Slc7a12, Snrpel1, Sod1, Sod2, Son, Sparc, Srrm2,
Srsf11, Srsf5, Stk10, Stt3b, Sub1, Swi5, Tagln2, Tarbp2, Tln2, Tmed2, Tmed9, Tmem65, Tmem9b, Tnnt2, Tns1, Tob2, Top1, Tpd52l1, Tpm4, Tppp3, Ttn, Tuba1b, Txn1, Txndc12, Txnip,
Ubr5, Ucp1, Ucp2, Uqcrh, Urod, Use1, Vdac2, Wbp1l, Xirp1, Xpo7, Zfp142, Zfp36

Down-regulated or lower (338):
Sdhb, Puf60, Scp2, Slc25a20, Uxt, Slc25a4, Wdr18, Zfp330, Pkig, Dlc1, Phldb1, Bcas2, Bag3, Hbs1l, Sms, Ccni, Laptm4b, Dnajc9, Cox14, Akr1a1, Dnaja2, Spink8, Samm50, Col6a3, Rbis,
Hmgn1, Tmem147, Rangrf, Etfb, Ube2f, Alas2, Mpc1, Mrpl41, Pcsk7, Tcf4, Gabarap, Esd, Ciao2b, Fcf1, Dhrs7c, Pfdn1, Zfp36l1, Atg101, Stmn1, Ngdn, Agl, Ube2j2, Mrpl30, Tmem126a, Inpp5a,
Arhgef7, Tagln, Adsl, Wdr1, Pkp2, Ptpn11, Mrpl43, Eif5, Ndufb7, Napa, Cpt1b, Mrfap1, Mrpl16, Alb, Lamtor1, Vamp5, Ola1, Decr1, Hddc3, Psmd11, Trim72, Mrps25, Acss2, Cul3, Rpl10,
Alkbh3, Akt1, Arid2, Ppa1, Fam162a, Mcee, Ubl3, Cd74, Cox19, Lig1, Mrps23, Banf1, Mtx2, Myl3, Jup, Csde1, Immt, Klf7, Glod5, Zeb1, Rab28, Tacr1, Acot13, Fxr2, Mpnd,
Pxdn, Coa5, Ube2z, Col5a1, Hk1, Rnf114, S100a16, Clic2, Eef1b2, Snw1, Ccdc28a, Tmem38a, Pgk1, Gatad2b, Fam174a, Mrpl45, Aldh6a1, Timm21, Chst10, Mlip, Phpt1, Smap2, LOC690109, Pmvk, Selenop,
Pde4dip, Amfr, Wsb2, Mfge8, Cdc42, Mpp1, Atp5mc2, Timm10, Higd2a, Hspb6, Anapc11, Popdc2, Btf3, Atp5mc3, Eef1g, Sert1, Slc7a9, Lama4, Pts, Ndufb11, Sf3b2, Septin2, Paqr6, Ndufaf8, Hmga2,
Cisd1, Fhl2, Degs1, Ccnd2, Slc25a36, Hsbp1, Sdhd, Fam120a, Nexn, Atp1b1, Ptp4a3, Rps11, Timm17a, Nptxr, Plec, Mgat3, Prph, Tmod3, Adamtsl4, Fam98a, Plpp3, Fundc1, Cavin2, Larp7, Tmcc2,
Baat, Hhatl, Pofut2, Pcsk6, Kmt2b, Ndufaf7, Lman1, Mrps35, Lynx1, Cdk11bl1, Guk1, Nme2, Pcbp1, Itgb1bp2, Ndufa10l1, Cox7b, Tpt1, Trnt1, Lamtor2, Atp6v0b, Arl8b, C20h6orf136, Kmt5c, Uqcrc2, Itm2c,
Rps15, Mag, Ybx3, Habp4, Fech, Gfm1, Tubb4b, Ciao2a, Nedd4, Micos10, Smim8, Pklr, Hibadh, Ppp1r9b, Cryab, Trak2, Vps29, Atp5f1a, Ehd4, Mrps7, Dst, Pacsin3, Sypl1, Snx3, Id3,
Lix1l, Ppp2cb, Naa30, Nrep, Tmem80, Rpl29, Ddx6, Lrpprc, Tceal8, Smpd1, Ppp1r18, Dync1li2, Btbd1, Mrps9, Iqsec2, Vdac3, Dus1l, Gpihbp1, Nap1l4, C1qbp, Terf2ip, Pcca, Tmem134, Ubxn6, Rps3a,
Ptgr2, Cops9, Mrpl10, Apln, Bnip3l, Psmd6, Crat, Babam2, Atp5f1d, Cxxc5, Acadm, Clu, Fhl1, Khk, Nlgn2, Mrps5, Gask1b, Rere, Mrps14, Ldb3, Phb2, Uhrf2, Rps17, Dctn5, Atg12,
Ibsp, Pdk1, Atp5pb, Bhlhe41, Dram2, Cbr4, Dlg1, Apoo, Cstb, Wdr83os, Tsc22d1, Mrps16, Sh3bgr, C18h18orf32, Inhbe, Cdc50a, Rab5if, Psmb2, Atp5f1c, Pecr, Rps20, Cavin3, Cox6a2, Tmem204, Atp5mc1,
Mrps18b, Cavin1, Cox7a2l, Rab4b, Pxmp2, Atp6v1c1, Iftap, Acta1, Ugp2, Mrpl28, Ciapin1, Lrrfip1, Gbe1, Lyz2, Pdp1, Msrb1, Gripap1, Mrpl3, Tmem50b, Rpl39, Secisbp2l, Faap24, Uqcc2, Rhot1, Pole4,
Uba3, Tsc22d4, Rbbp7, Clpx, Emc2, Ybx1, Rpl35a, Nisch, Mybpc3, Pacc1, Pacsin2, Dynlt3, Fermt2

Gene list: Nortriptyline-63 mg/kg in Water-Rat-Heart-3d
